MY-5445
Homo sapiens, Enrichr library LINCS L1000 Chem Pert Consensus Sigs

Set type: genes differentially expressed after treatment with a drug or compound
Resource: https://maayanlab.cloud/sigcom-lincs/#/Download

Up-regulated or higher (246):
UBE2E3, SEL1L3, TBC1D9, CITED2, ITPR3, PLIN2, CD40, PIM2, NUPR1, NEK7, ALB, MCOLN1, KCNF1, DDIT4, MAT2B, ATP9A, SCD, ZNF395, STUB1, XBP1, HINT1, HAMP, PHF11, TXNDC9, PLAC8,
HNMT, DAP, CDK14, TNFSF10, C4BPA, PLA2G4A, RGS1, SLC1A4, HSPA13, ESR1, SEC14L1, FTH1, PDE2A, BST2, CLDN10, CPB1, PHGDH, MET, TRAM1, AKR1B1, HERPUD1, MMP11, DDX3X, PTPRM, LMAN1,
KRT15, PPP1R3C, TM2D1, AMIGO2, VAMP8, P2RX5, NDRG2, SFTPD, SGK1, ASPH, FAM13A, DYNLT1, NNMT, SDS, MARCKS, ERAP1, SLC20A1, MAN1A2, EIF5A, INSIG2, PLCB3, ENOPH1, UROD, FKBP11, PRSS21,
CREBL2, SOWAHC, ASNS, LIMS2, ABCG1, RGS4, NTS, CD27, POU2AF1, LOX, CD38, LPL, PRKACB, IFRD2, AKR1C3, FST, MYH10, STC2, NADK, PROM1, CNN3, PHLDA1, PTPRCAP, CALR, DHDDS,
CANX, TNIP1, DNAJB4, SRGN, DNAJA3, GDF15, PCDH1, SUPV3L1, LILRA4, ITGAE, ASPN, PON2, KCNK1, PCGF2, LIMCH1, FABP4, SERPINA1, TMEM59, AKR1C2, ADIRF, CYTIP, MRC2, ADM, HBZ, ST6GAL1,
CXCL9, PSAT1, CREB3, NPY1R, IGF1R, MMP10, SIK1, PRDX4, SHB, PCK2, COMT, OGFOD3, PLIN1, TSC22D1, GNAS, RMDN3, BEX1, FNDC3A, CD59, NPTX2, CAV1, P4HA1, SORBS2, HS2ST1, CLIC4,
PFKFB3, APOL1, TSPO, FKBP1B, SLC38A2, NSDHL, PSCA, EIF2S2, UPK1B, KLRB1, PDE4A, TFRC, CERS2, NPEPL1, CNIH4, SLC6A14, LRRC61, HMOX1, PDGFC, VOPP1, ARNT2, CDKN2C, SNX10, ALG5, STX7,
TALDO1, GSTO1, SLC17A9, TM4SF1, SLC7A11, GREM1, BTN3A2, SPCS3, CCR5, ACP2, ST3GAL1, MUC5AC, PIR, DEPP1, DLK1, CAPZA2, AZGP1, IDO1, LARP6, CTSS, SV2A, PLAAT4, SNX5, EVI2A, UNC50,
ADGRE5, MT1E, SLC39A14, APBB2, TRIB2, ADAM12, GBP2, ACKR3, AVEN, AXL, EIF5, DCTD, SLC35E2B, SERPINA3, MT3, SLC39A8, MXI1, ALOX5, PSD3, PXDC1, AKR1C1, RBP1, RARRES2, WIF1, CAV2,
LYZ, ITFG1, REEP5, RBBP8, KAZN, CD36, SARAF, FCN3, SLCO4A1, MT1M, TMT1A, BCAS1, ABCC5, ANXA10, GCLM, RMND1, TBL1XR1, SERPINA5, CD52, TRIB3, JCHAIN

Down-regulated or lower (245):
EREG, SOBP, MMP9, NSG1, CALCA, CLIC5, FGF9, EPHB2, MYO5C, ABCB1, ADAMTS5, CTSG, VIL1, FABP1, SLC12A2, FLG, PTCH1, JUP, CDKN3, KLK8, HSPA12A, NECTIN3, CEACAM1, TKTL1, CKMT2,
CSRP2, HPGD, THSD7A, IMPA2, TSPAN8, AMACR, ENPP2, BRD4, TIPARP, TUBB3, SETBP1, KIF20A, HSP90AA1, EFNB2, TECR, POLR2I, CD93, S100A6, TNFRSF21, TRPC1, EGR3, PNMA1, OLFM4, DAAM1, KLK6,
HSD11B2, KLK11, AOC1, PPP1R13B, EPHX2, KDM5D, F13A1, NFKB2, SCGB1D2, WT1, WFDC2, BZW2, XK, JPT1, CLEC11A, LGALS4, ENPEP, GCA, TCTA, PAK1, NDUFV1, CRYBG3, ADGRA3, MAP2K2, CLEC5A,
SLC5A6, FMOD, PYGM, IPO13, CTSV, APOD, EPB41L3, NRP1, SVIL, CLTB, CHD7, ACE2, NID2, CKM, PARM1, PCSK5, ITGAM, FGFBP1, SMTN, CENPE, BCAM, CDH17, SCML1, PSMD10, CCN3,
SPA17, OGN, SPINK2, TFF3, COL14A1, DSC1, ALDH1A2, PEX6, PCP4, CCDC88C, KPNA2, WASF3, NEO1, IGF1, NAA15, SLC4A4, TBCB, DDAH2, PTP4A3, PTGER4, COL18A1, DDX3Y, PDGFD, RPS4Y1, FRMD4B,
KRT2, CPM, KLK5, GALNT6, BCR, CRYBG1, TOP2A, TMEM176B, EDNRB, CILP, KRT1, CX3CR1, RBM47, TGFBR2, RPL36, AMMECR1, ARHGAP6, MATN2, FLRT3, LEF1, IFT57, CPPED1, SFRP1, SLIT2, CALML3,
CST1, KHDRBS3, OLFML2B, IGFBP6, SQLE, PHYH, OLFML2A, GAS7, NOTCH3, TRIM68, KLF10, PLA2G15, RCOR1, SCML2, PPP2R5E, PKP2, LAMB1, COX6B1, KLK10, NYNRIN, ZNF654, ANKRD11, PLAGL1, PCDH9, NDN,
CEP55, PRR36, GSPT2, IMPDH2, HSPA2, BEX3, NOX1, GLB1L2, EIF1AY, SRPX2, IFITM2, MYO15B, DPEP1, ASCL1, CEACAM5, E2F2, TYRP1, ALDH1A3, SPINK5, GPA33, CRYAB, SMAGP, DZIP1, BNC2, GUCY2C,
MSRB2, PTN, FASTKD5, KRT20, AREG, MYL2, PCCA, PMEL, NPY, PELI2, HMGCS1, RORA, ADAMTS1, TSPYL5, UBE2S, HMG20B, PUF60, TIMM9, FABP5, MALL, PDHA1, SPAG1, INSR, EEF1D, CDC20,
CALB1, DSG1, CSTA, ESD, CGA, LACTB2, SERPINB2, SLC39A4, KLF5, SLC67A1, BAZ1A, IL6R, CTSH, SLC26A2, CAND2, USP9Y, PTGDS, SLC26A3, CLTC, TUBB4B
